Silenced gene: SLC3A2
Species: Homo sapiens
Database: CM4AI KOLF21J CRISPRi Gene Perturbation Atlas, Harmonizome

Up-regulated genes (223):
DCN, ZNF436, SIDT1, C22orf42, SMAP1, RNF112, APBB1IP, GIPC3, GLUL, RHBDD1, BTG4, TEX13B, FHL5, EP400, VWA5B2, SDSL, PTP4A1, BRI3, SP100, PIGZ, STMND1, SPMIP11, CBX2, GMFG, CD8A,
SCNN1G, OLAH, DNAAF6, PAM16, B4GALNT2, ODAPH, SLC9A3, ASIC4, OR6N1, JAGN1, DNAJA2, FAM221B, NOA1, PABPN1, SLC25A4, LMF1, POLR2J, PRKX, HGD, TRIM31, ANKRD61, EHHADH, SERTM1, PLA2G2E, ZNF541,
LRWD1, TEKT1, SLC5A1, HK3, RDX, DAG1, CHRM1, LTA, CD79A, CCL26, TXNDC8, STX16, KCNK15, PACS2, RTRAF, OPRK1, SLCO1C1, GATA3, SLAMF6, SIGLEC7, MFAP5, TMEM223, MUC13, PIK3CD, HBA2,
PIGBOS1, PPP1R14D, CLEC6A, GHRH, KDM6B, NCBP2L, NTN4, CLDN9, PAX9, KRTAP12-1, SGPP2, UMODL1, DLX3, PHOX2A, FGF16, JAML, OASL, SRCIN1, PLEC, TAS2R13, NISCH, LPA, PROP1, PIGT, OR7C1,
DRD5, ACKR1, LTB4R2, VAMP5, ACCSL, COA6, SPX, PASD1, DRC7, LAMB4, ADHFE1, GLYAT, NSG2, LYL1, PFKFB1, PPARA, TBX20, TIMD4, KCNJ14, TMEM86A, XPNPEP2, GNRHR, GARIN1B, OLIG2, FAM237B,
RHOV, CRLS1, RGS6, PSCA, FPR1, CYP3A4, TIGD3, UBQLNL, STK17B, RBP4, P2RX5, LPAR6, DPEP2NB, SIM2, PPP3CB, MAPK8IP2, RIIAD1, TGM2, MT3, TUBB8, SLC17A8, PDLIM4, CXorf58, HJV, CD300LG,
FNDC1, C1orf185, DOK7, LRRC8A, BHMT2, NEUROD4, PRH2, BARX2, TMEM240, ANXA13, FCAR, GPR149, DNAJC30, CNTNAP3C, ERAP2, TCEA3, ZNF45, CHST8, DAXX, INPP5E, ZSCAN18, ADAMTSL2, PFN4, FBXL8, CCDC198,
NPIPA9, GLT6D1, AP3S1, MIIP, LGI1, DNAAF8, ABCA4, SBSN, GALNT15, LRRN4, GPR21, TBX22, NRGN, ITFG2, EFCAB3, CFAP99, ANKRD33, FCRL2, NOTO, RSU1, RIN1, PGAM4, GALNTL6, EDN1, GLOD5,
OLIG3, ARFGEF1, CXCL2, CDC42BPA, P2RX1, ACKR5, CCL25, GPT2, GPC5, MYBPHL, TEX52, SELENOM, C11orf91, TTC14, SLC38A3, COL13A1, GPR150, LRRC38, WFDC13, GPR132, TBC1D26, GMNC, PPME1
